Organism: Homo sapiens
Source: Enrichr library LINCS L1000 Chem Pert
Set type: genes differentially expressed after treatment with a drug or compound
Resource: https://clue.io/

Up-regulated or higher (85):
OXA1L, RAB11FIP1, HMGB3, TARP, GUSBP3, DPP4, MAOA, RNASE4, GUCY1A1, TPD52L1, YBX3, PSMB8, RSRP1, HMGCS1, NEAT1, PPL, SH3YL1, SPP1, CFB, TNFSF13, DNM1, SEL1L3, NNMT, SCD, CYP4B1,
LYZ, CTSS, DHCR24, WFDC2, COBLL1, CAPN1, ANG, NUPR1, PCP4, NAT1, HSD17B7, PDZK1IP1, MSMO1, EMP2, TMC5, CEACAM5, CLDN3, VTCN1, MTUS1, SERPINA1, MYO5C, CEBPD, MUC1, RPS4Y1, STAT3,
IRF9, AKR1A1, PIP, XBP1, UCP2, MSMB, HOXC6, TACSTD2, PDCD4, SC5D, CYP2B7P, SCNN1A, GPNMB, HMOX1, VAMP8, C3, SLPI, TTC39A, SSR4, AQP3, HLA-DQA1, S100A8, TOX3, PBXIP1, SATB1,
ATP9A, CHI3L1, DDX3Y, CDK19, AMACR, AKR1C1, ECM1, ALOX5, LCN2, FTO

Down-regulated or lower (55):
- PHLDA2 (pleckstrin homology like domain family A member 2)
- SPRY2 (sprouty RTK signaling antagonist 2)
- TIAM1 (TIAM Rac1 associated GEF 1)
- JUN (Jun proto-oncogene, AP-1 transcription factor subunit)
- PHLDA1 (pleckstrin homology like domain family A member 1)
- ABHD6 (abhydrolase domain containing 6, acylglycerol lipase)
- DUSP2 (dual specificity phosphatase 2)
- DKK1 (dickkopf Wnt signaling pathway inhibitor 1)
- FOSB (FosB proto-oncogene, AP-1 transcription factor subunit)
- CCND1 (cyclin D1)
- MSX1 (msh homeobox 1)
- MAP1B (microtubule associated protein 1B)
- DUSP6 (dual specificity phosphatase 6)
- NR4A3 (nuclear receptor subfamily 4 group A member 3)
- STX1A (syntaxin 1A)
- EREG (epiregulin)
- FOSL1 (FOS like 1, AP-1 transcription factor subunit)
- STK10 (serine/threonine kinase 10)
- MAFF (MAF bZIP transcription factor F)
- HBEGF (heparin binding EGF like growth factor)
- ID2 (inhibitor of DNA binding 2)
- CA2 (carbonic anhydrase 2)
- IGFBP3 (insulin like growth factor binding protein 3)
- SMAD7 (SMAD family member 7)
- HOMER1 (homer scaffold protein 1)
- CADM1 (cell adhesion molecule 1)
- DUSP7 (dual specificity phosphatase 7)
- RRM2 (ribonucleotide reductase regulatory subunit M2)
- MYBL1 (MYB proto-oncogene like 1)
- SERPINE2 (serpin family E member 2)
- AIM2 (absent in melanoma 2)
- PLAT (plasminogen activator, tissue type)
- AXIN1 (axin 1)
- COL5A1 (collagen type V alpha 1 chain)
- GBP1 (guanylate binding protein 1)
- GATA2 (GATA binding protein 2)
- EPHB2 (EPH receptor B2)
- F3 (coagulation factor III, tissue factor)
- MYC (MYC proto-oncogene, bHLH transcription factor)
- TRIB2 (tribbles pseudokinase 2)
- ITM2A (integral membrane protein 2A)
- NT5E (5'-nucleotidase ecto)
- IGF2BP3 (insulin like growth factor 2 mRNA binding protein 3)
- TSPAN4 (tetraspanin 4)
- MCM4 (minichromosome maintenance complex component 4)
- DUSP5 (dual specificity phosphatase 5)
- CDKN1A (cyclin dependent kinase inhibitor 1A)
- ETV5 (ETS variant transcription factor 5)
- CHST2 (carbohydrate sulfotransferase 2)
- LAP3 (leucine aminopeptidase 3)
- NELL2 (neural EGFL like 2)
- IL6 (interleukin 6)
- ID3 (inhibitor of DNA binding 3)
- SLC16A1 (solute carrier family 16 member 1)
- PPIF (peptidylprolyl isomerase F)

Set: LJP006 HCC515 24H-saracatinib-1.11
